# CPC006 HCC515 6H-BRD-K89329876-40.0

Organism: Homo sapiens
Source: Enrichr library LINCS L1000 Chem Pert
Set type: genes differentially expressed after treatment with a drug or compound
Resource: https://clue.io/

Up-regulated or higher (12):
AQP1 ASMT RNF167 PGAM1 ASPN LHCGR ASB4 CDC40 ASGR2 TOX4 BRCA2 ASH1L

Down-regulated or lower (32):
- SYNRG (synergin gamma)
- CLN5 (CLN5 lysosomal BMP synthase)
- CFAP68 (cilia and flagella associated protein 68)
- ADRB3 (adrenoceptor beta 3)
- AMIGO2 (adhesion molecule with Ig like domain 2)
- CD300A (CD300a molecule)
- ACSBG1 (acyl-CoA synthetase bubblegum family member 1)
- HSPG2 (heparan sulfate proteoglycan 2)
- FERMT2 (FERM domain containing kindlin 2)
- PIP4K2A (phosphatidylinositol-5-phosphate 4-kinase type 2 alpha)
- NALF2 (NALCN channel auxiliary factor 2)
- PWP1 (PWP1 homolog, endonuclein)
- AK2 (adenylate kinase 2)
- ARID1A (AT-rich interaction domain 1A)
- CREB1 (cAMP responsive element binding protein 1)
- C19orf53 (chromosome 19 open reading frame 53)
- PAX8 (paired box 8)
- LOC220594
- ADCK2 (aarF domain containing kinase 2)
- BMP3 (bone morphogenetic protein 3)
- CUL4B (cullin 4B)
- ERBB3 (erb-b2 receptor tyrosine kinase 3)
- GJD2 (gap junction protein delta 2)
- NPAS1 (neuronal PAS domain protein 1)
- CSPG4 (chondroitin sulfate proteoglycan 4)
- ALDH3A2 (aldehyde dehydrogenase 3 family member A2)
- IFRD1 (interferon related developmental regulator 1)
- ABHD2 (abhydrolase domain containing 2, acylglycerol lipase)
- CREBBP (CREB binding lysine acetyltransferase)
- ATP6V0A2 (ATPase H+ transporting V0 subunit a2)
- ERG (ETS transcription factor ERG)
- KAZALD1 (Kazal type serine peptidase inhibitor domain 1)
